Set: CPC001 VCAP 24H-benoxinate hydrochloride-10.0
Species: Homo sapiens
Database: Enrichr library LINCS L1000 Chem Pert
Set type: genes differentially expressed after treatment with a drug or compound
Resource: https://clue.io/

Up-regulated or higher (4):
AP3S2, CRYZ, CAPRIN1, CDKN2D

Down-regulated or lower (11):
IGF2R, PKLR, WSB2, WNT7A, BBIP1, BAHCC1, RBKS, IFNW1, CUL9, NPAS2, DTX2
